Gene set: CNNM3
Species: Homo sapiens
Database: Harmonizome dataset CM4AI KOLF21J CRISPRi Gene Perturbation Atlas
Description: cyclin and CBS domain divalent metal cation transport mediator 3.  (NCBI Entrez Gene Database, 26505)
Set type: gene perturbation
Association: gene-gene perturbation associations by differential expression of gene A following perturbation of gene B
Measurement: gene expression by RNA-seq

Increased expression (244):
NLRC3 KLK7 IL23A RSPH14 TSKS PRDM7 LRRC38 ACSBG2 FCRLB FBXO43 SHCBP1L EBF2 CTRL GFRA3 DES SMYD1 SULT1A2 OR2A5 LTBP2 GDPD4 PRR22 PLCZ1 MMD2 IDUA SPON2
CYP26A1 GRIFIN ARHGAP36 EPHX4 CHRNA10 DPPA3 ABCA4 MTTP TMEM171 FCGBP PNLDC1 TBX15 OR6J1 GUCY2F TM4SF20 SOX18 TLX3 MFAP4 TTLL2 HBZ OR51L1 CUBN PTGER4 MUC20 PTGER2
CRYGA BFSP2 KRTAP5-11 TRPV5 CORO6 UBE2U LGALS2 NMUR1 MFAP5 SLC25A45 TMEM278 TMPRSS5 ENKUR TSPAN8 LTF LTB NPIPB8 GDF6 PLEK2 ARMC12 ZC3H11C ALX4 BGN TEX53 SPEGNB
DUSP13B NPIPA6 TENT5D ODAD1 STYXL2 STING1 EIF2S3B CAPN8 SAA1 S100G FABP9 TMPRSS11A KIRREL2 ALB DNAJC5G RP1L1 HPCAL4 IL22RA1 NXPH3 ANGPT1 FPR1 SMPDL3A SH3TC2 TACSTD2 FCGR2B
DAO IRF4 FOXD1 ACOT1 ZNF436 RGS9BP PRSS41 MUC17 IDI2 HSPA1L EXTL1 BCL2L15 ITGBL1 GTF2A1L PCDHGB5 UNC79 LRRC32 CD27 CCNI2 FOSB EFCC1 AZIN2 IFI16 LY9 TPPP2
PCDHGA3 DRD5 DRD3 TTC9B CGB7 SVOP TRIM50 HK3 MAP6 CDH10 TAF7L TG TF ZC3H12D AMN MEPE PADI2 CHTF8 MEIS2 PGM5 IFITM10 TRAF3IP3 ART4 RP1 ITGAD
CHST5 CEACAM20 ANPEP NLRP6 LOXL4 ICAM2 ISLR2 HIGD1C PADI4 CFP ADRA2A C22orf31 SMPD3 STRC BPIFC NUTM2B SYTL4 TGM4 ATOX1 POGLUT1 TMEM51 KCTD12 ENPP2 CLEC4A ZNF354A
RTBDN USH2A ZBED4 ADM2 UNG NBPF8 CORT FBXO30 DCTN6 HINT3 VPS37B TUSC2 SFSWAP TRPM2 PCDHB10 POLR1C SERINC3 CDC50A HRH3 SCT PI4KB UQCRH NFE2L3 DSG2 SCAMP2
PRORP EBF3 GAREM1 KLK6 H3C4 ZNF324 FANCL GMDS ZMYM5 SPATS2L NUP62 ORC6 MRPL22 FBXO6 ZNF449 PIERCE2 MASP1 PI15 GCNT7 FGF23 PHF10 XPR1 PKD1L3 MID1IP1 ZNF574
MTMR3 ZC3H13 FJX1 AGAP3 ERVMER34-1 CYLD SLC19A1 RFC5 MOCOS LEFTY2 MRPL27 MCRS1 WDR46 APC2 LRRC36 EEF1AKMT3 JPT2 H2BC14 CAMK2D

Decreased expression (119):
MYL11, GPA33, ZNF641, SLC24A5, MIXL1, SLC44A4, GPR20, SLC15A5, VSTM2L, RFX4, RNF112, TSHR, C5AR1, LTB4R, TMEM88, VWC2L, CLCNKA, NLRP2, NOS2, GPRASP1, MMRN2, PSD2, TNN, EQTN, OR2A25,
IL11, SNCB, KLK14, TRMT6, C2orf72, SDS, ARC, DEPP1, HLA-DMB, CD79B, RAB5A, HSD17B1, OR2A7, F11, FBP1, TMT1A, SH3BGR, NPHS1, SP140, CALB2, PILRA, CHRM2, PAAF1, THSD7A, SREBF1,
STXBP4, WDR91, TMEM150A, PAPOLG, EDF1, MROH9, MMP14, AKR1E2, MFAP1, COL4A6, MYLK3, HHIPL1, COL21A1, SLC1A1, AKAP7, INTS10, AQR, RCOR3, MLLT3, UBXN6, SCN4B, PSD4, USP5, SCUBE1, CLNS1A,
C19orf47, USO1, SMIM1, PUS7L, RBP1, NPC1, CNEP1R1, NR1I2, NAPEPLD, IRAK2, H4C4, SIK1, SNX22, LMNB1, FILIP1L, ZC3H14, GRHPR, CBX7, ZC3H4, DOT1L, SLC7A8, HS3ST5, UBE2Q2, SLC24A2, PEX14,
SIMC1, CCDC14, FAM174B, RIOK2, MTERF1, UBXN1, DGKD, RABL3, PIGT, SMIM26, NDUFB4, SDCBP2, RASL10B, HSPA1B, IBTK, SDF2L1, LRFN2, RDH11, EXOC1
